Organism: Homo sapiens
Source: Harmonizome dataset Tahoe Therapeutics Tahoe 100M Perturbation Atlas
Set type: drug perturbation
Association: gene-drug perturbation associations by differential expression of gene following drug perturbation
Measurement: gene expression by RNA-seq

Increased expression (100):
- HSP90B1 (heat shock protein 90 beta family member 1)
- GBE1 (1,4-alpha-glucan branching enzyme 1)
- PLOD2 (procollagen-lysine,2-oxoglutarate 5-dioxygenase 2)
- LIMCH1 (LIM and calponin homology domains 1)
- ELL2 (elongation factor for RNA polymerase II 2)
- HSP90AB1 (heat shock protein 90 alpha family class B member 1)
- TRIO (trio Rho guanine nucleotide exchange factor)
- SPTBN1 (spectrin beta, non-erythrocytic 1)
- HNRNPA2B1 (heterogeneous nuclear ribonucleoprotein A2/B1)
- HSPA5 (heat shock protein family A (Hsp70) member 5)
- EGFR (epidermal growth factor receptor)
- MUC16 (mucin 16, cell surface associated)
- VEGFA (vascular endothelial growth factor A)
- HNRNPC (heterogeneous nuclear ribonucleoprotein C)
- AUH (AU RNA binding methylglutaconyl-CoA hydratase)
- RPS12 (ribosomal protein S12)
- DCBLD2 (discoidin, CUB and LCCL domain containing 2)
- SMAD3 (SMAD family member 3)
- P4HA1 (prolyl 4-hydroxylase subunit alpha 1)
- CEP350 (centrosomal protein 350)
- EXT1 (exostosin glycosyltransferase 1)
- VCL (vinculin)
- PDLIM5 (PDZ and LIM domain 5)
- HNRNPA1 (heterogeneous nuclear ribonucleoprotein A1)
- FLNB (filamin B)
- KDM4C (lysine demethylase 4C)
- RASAL2 (RAS protein activator like 2)
- CTBP2 (C-terminal binding protein 2)
- ERRFI1 (ERBB receptor feedback inhibitor 1)
- MBNL1 (muscleblind like splicing regulator 1)
- MACC1 (MET transcriptional regulator MACC1)
- PAPOLA (poly(A) polymerase alpha)
- TTC3 (tetratricopeptide repeat domain 3)
- NRG1 (neuregulin 1)
- HERC4 (HECT and RLD domain containing E3 ubiquitin protein ligase 4)
- PSD3 (pleckstrin and Sec7 domain containing 3)
- FAM114A1 (family with sequence similarity 114 member A1)
- ANO6 (anoctamin 6)
- ADAM9 (ADAM metallopeptidase domain 9)
- HMGA2 (high mobility group AT-hook 2)
- HSPH1 (heat shock protein family H (Hsp110) member 1)
- CXCL8 (C-X-C motif chemokine ligand 8)
- GPRC5A (G protein-coupled receptor class C group 5 member A)
- HSPA8 (heat shock protein family A (Hsp70) member 8)
- CAMSAP2 (calmodulin regulated spectrin associated protein family member 2)
- SQSTM1 (sequestosome 1)
- NKD1 (NKD inhibitor of Wnt signaling pathway 1)
- MYCBP2 (MYC binding protein 2)
- GLRX (glutaredoxin)
- EIF4A2 (eukaryotic translation initiation factor 4A2)
- TXNRD1 (thioredoxin reductase 1)
- IGF2BP2 (insulin like growth factor 2 mRNA binding protein 2)
- KMT2E (lysine methyltransferase 2E (inactive))
- APP (amyloid beta precursor protein)
- WDR26 (WD repeat domain 26)
- CDH13 (cadherin 13)
- HNRNPH1 (heterogeneous nuclear ribonucleoprotein H1)
- GFPT1 (glutamine--fructose-6-phosphate transaminase 1)
- ASAP2 (ArfGAP with SH3 domain, ankyrin repeat and PH domain 2)
- P4HB (prolyl 4-hydroxylase subunit beta)
- QKI (QKI, KH domain containing RNA binding)
- ITGB1 (integrin subunit beta 1)
- RNMT (RNA guanine-7 methyltransferase)
- LEPROT (leptin receptor overlapping transcript)
- FN1 (fibronectin 1)
- AUTS2 (activator of transcription and developmental regulator AUTS2)
- ANKRD11 (ankyrin repeat domain 11)
- CD55 (CD55 molecule (Cromer blood group))
- BRWD1 (bromodomain and WD repeat domain containing 1)
- RERE (arginine-glutamic acid dipeptide repeats)
- RPL4 (ribosomal protein L4)
- MAML2 (mastermind like transcriptional coactivator 2)
- LDHA (lactate dehydrogenase A)
- TUT7 (terminal uridylyl transferase 7)
- FAT1 (FAT atypical cadherin 1)
- BRD2 (bromodomain containing 2)
- EEF2 (eukaryotic translation elongation factor 2)
- ADGRB3 (adhesion G protein-coupled receptor B3)
- JAK1 (Janus kinase 1)
- DST (dystonin)
- GOLGA4 (golgin A4)
- TSC22D1 (TSC22 domain family member 1)
- ZSWIM6 (zinc finger SWIM-type containing 6)
- ZBTB20 (zinc finger and BTB domain containing 20)
- COL6A3 (collagen type VI alpha 3 chain)
- TEAD1 (TEA domain transcription factor 1)
- HPCAL1 (hippocalcin like 1)
- FAF1 (Fas associated factor 1)
- DYRK1A (dual specificity tyrosine phosphorylation regulated kinase 1A)
- LIMS1 (LIM zinc finger domain containing 1)
- PHF3 (PHD finger protein 3)
- N4BP2L2 (NEDD4 binding protein 2 like 2)
- BAIAP2L1 (BAR/IMD domain containing adaptor protein 2 like 1)
- CDYL (chromodomain Y like)
- ANXA5 (annexin A5)
- NSD3 (nuclear receptor binding SET domain protein 3)
- ARHGAP5 (Rho GTPase activating protein 5)
- NCEH1 (neutral cholesterol ester hydrolase 1)
- TFPI2 (tissue factor pathway inhibitor 2)
- HIVEP2 (HIVEP zinc finger 2)

Decreased expression (100):
ITGA2, ATOSA, GAPDH, S100A9, ATP2C2, MDM2, CEACAM5, FTH1, GRB10, TMSB10, CEACAM6, TM4SF1, PDE4D, NR3C1, PLAUR, LAMC2, IFIT2, ERO1A, ZMYND8, ELF3, IFIT3, SRPK2, PABPC1, PKM, SOX4,
PITPNC1, FTL, S100A10, MAP3K20, BBX, MAST4, H3-3B, CSTB, PTPN12, ARID4B, ASH1L, SLC24A3, ANXA2, NPEPPS, ANTXR2, RAD51B, SLC38A1, TAX1BP1, SERPINB1, SEMA3C, ZNFX1, OGA, ABHD17C, LRRFIP1, RAB11FIP1,
SYNE2, RPS24, CXXC1, MKLN1, KDM3A, CCNI, WASF2, PERP, S100A6, PTMA, SMURF1, RHOA, LOC112694756, DICER1, CD2AP, B4GALT5, TMCC3, KDM7A, CDK13, MYO1E, ACTG1, YWHAZ, PAG1, GCC2, NFE2L2,
ZEB1, ZC3HAV1, MAP3K5, POLR2A, THOC2, JUP, SMCHD1, CLDN4, TXNIP, BPTF, MNAT1, ARHGEF4, S100A11, PRDM1, CBFA2T2, ABCG1, MAP3K2, ANKRD12, ITGA3, SSH2, TPT1, BCL2L1, KMT2C, BAZ2B, RPS29

Gene list: Temuterkib_NCI-H2122
Temuterkib perturbation in NCI-H2122 cell line (Tahoe Therapeutics)
